CPC006 HT29 6H-BRD-K31342827-12.12
Homo sapiens, Enrichr library LINCS L1000 Chem Pert

Set type: genes differentially expressed after treatment with a drug or compound
Resource: https://clue.io/

Up-regulated or higher (51):
- ABL1 (ABL proto-oncogene 1, non-receptor tyrosine kinase)
- ADH5 (alcohol dehydrogenase 5 (class III), chi polypeptide)
- AIMP2 (aminoacyl tRNA synthetase complex interacting multifunctional protein 2)
- BATF (basic leucine zipper ATF-like transcription factor)
- BAZ2A (bromodomain adjacent to zinc finger domain 2A)
- BNIP3L (BCL2 interacting protein 3 like)
- C3orf18 (chromosome 3 open reading frame 18)
- CACYBP (calcyclin binding protein)
- CBFA2T2 (CBFA2/RUNX1 partner transcriptional co-repressor 2)
- CDC45 (cell division cycle 45)
- CEP41 (centrosomal protein 41)
- CFAP45 (cilia and flagella associated protein 45)
- CIZ1 (CDKN1A interacting zinc finger protein 1)
- CLPX (caseinolytic mitochondrial matrix peptidase chaperone subunit X)
- CLTA (clathrin light chain A)
- CPNE6 (copine 6)
- DAP (death associated protein)
- DECR2 (2,4-dienoyl-CoA reductase 2)
- DLGAP4 (DLG associated protein 4)
- DNAJC24 (DnaJ heat shock protein family (Hsp40) member C24)
- DSG2 (desmoglein 2)
- DTNB (dystrobrevin beta)
- EI24 (EI24 autophagy associated transmembrane protein)
- EP400 (E1A binding protein p400)
- GM2A (ganglioside GM2 activator)
- HIC2 (HIC ZBTB transcriptional repressor 2)
- HLA-DMA (major histocompatibility complex, class II, DM alpha)
- HLA-DRA (major histocompatibility complex, class II, DR alpha)
- ITGB4 (integrin subunit beta 4)
- KAZN (kazrin, periplakin interacting protein)
- KIF17 (kinesin family member 17)
- LMX1B (LIM homeobox transcription factor 1 beta)
- MAT2A (methionine adenosyltransferase 2A)
- NAXD (NAD(P)HX dehydratase)
- NOS2 (nitric oxide synthase 2)
- NOTCH1 (notch receptor 1)
- NR2E3 (nuclear receptor subfamily 2 group E member 3)
- NRTN (neurturin)
- ODR4 (odr-4 GPCR localization factor homolog)
- P4HA2 (prolyl 4-hydroxylase subunit alpha 2)
- PCLAF (PCNA clamp associated factor)
- PTPRC (protein tyrosine phosphatase receptor type C)
- PVR (PVR cell adhesion molecule)
- SPAG1 (sperm associated antigen 1)
- SUV39H1 (SUV39H1 histone lysine methyltransferase)
- TCF12 (transcription factor 12)
- TGFB1 (transforming growth factor beta 1)
- TOR1AIP1 (torsin 1A interacting protein 1)
- TRIB1 (tribbles pseudokinase 1)
- XPO7 (exportin 7)
- ZNF132 (zinc finger protein 132)

Down-regulated or lower (71):
- ABCC6 (ATP binding cassette subfamily C member 6)
- ABR (ABR activator of RhoGEF and GTPase)
- AK2 (adenylate kinase 2)
- ALDH9A1 (aldehyde dehydrogenase 9 family member A1)
- ALDOA (aldolase, fructose-bisphosphate A)
- AMPD1 (adenosine monophosphate deaminase 1)
- APEH (acylaminoacyl-peptide hydrolase)
- APOC1 (apolipoprotein C1)
- ARG2 (arginase 2)
- ARHGAP35 (Rho GTPase activating protein 35)
- ASPHD1 (aspartate beta-hydroxylase domain containing 1)
- ATP6V0E2 (ATPase H+ transporting V0 subunit e2)
- ATP6V1D (ATPase H+ transporting V1 subunit D)
- AURKA (aurora kinase A)
- B4GALT7 (beta-1,4-galactosyltransferase 7)
- BCLAF1 (BCL2 associated transcription factor 1)
- BECN1 (beclin 1)
- BHLHE41 (basic helix-loop-helix family member e41)
- BLK (BLK proto-oncogene, Src family tyrosine kinase)
- BNC2 (basonuclin zinc finger protein 2)
- BRD4 (bromodomain containing 4)
- CCL22 (C-C motif chemokine ligand 22)
- CD55 (CD55 molecule (Cromer blood group))
- CHRM3 (cholinergic receptor muscarinic 3)
- CLEC1B (C-type lectin domain family 1 member B)
- CLN5 (CLN5 lysosomal BMP synthase)
- COPZ2 (coat protein complex I subunit zeta 2)
- COQ8A (coenzyme Q8A)
- CREM (cAMP responsive element modulator)
- CRYGB (crystallin gamma B)
- CRYGC (crystallin gamma C)
- CTSG (cathepsin G)
- CTSK (cathepsin K)
- CUL9 (cullin 9)
- EBP (EBP cholestenol delta-isomerase)
- EEF1A2 (eukaryotic translation elongation factor 1 alpha 2)
- EFCAB11 (EF-hand calcium binding domain 11)
- EHD3 (EH domain containing 3)
- EIF1AX (eukaryotic translation initiation factor 1A X-linked)
- ELAVL1 (ELAV like RNA binding protein 1)
- EPAS1 (endothelial PAS domain protein 1)
- FAM222B (family with sequence similarity 222 member B)
- FGF18 (fibroblast growth factor 18)
- FKBP1A (FKBP prolyl isomerase 1A)
- FLOT1 (flotillin 1)
- GPATCH3 (G-patch domain containing 3)
- GPRASP3 (G protein-coupled receptor associated sorting protein family member 3)
- ICAM3 (intercellular adhesion molecule 3)
- IQGAP1 (IQ motif containing GTPase activating protein 1)
- ITSN1 (intersectin 1)
- LRRC15 (leucine rich repeat containing 15)
- MELK (maternal embryonic leucine zipper kinase)
- MYO10 (myosin X)
- NNT (nicotinamide nucleotide transhydrogenase)
- NOS3 (nitric oxide synthase 3)
- NUSAP1 (nucleolar and spindle associated protein 1)
- PAX8 (paired box 8)
- PCM1 (pericentriolar material 1)
- PHKG2 (phosphorylase kinase catalytic subunit gamma 2)
- PIP4K2B (phosphatidylinositol-5-phosphate 4-kinase type 2 beta)
- PKP3 (plakophilin 3)
- PPID (peptidylprolyl isomerase D)
- PRKAR1B (protein kinase cAMP-dependent type I regulatory subunit beta)
- PSMA7 (proteasome 20S subunit alpha 7)
- PTPN13 (protein tyrosine phosphatase non-receptor type 13)
- SMYD3 (SET and MYND domain containing 3)
- STAT5B (signal transducer and activator of transcription 5B)
- SYNGR3 (synaptogyrin 3)
- TIAM1 (TIAM Rac1 associated GEF 1)
- TP53BP1 (tumor protein p53 binding protein 1)
- ZNF232 (zinc finger protein 232)
